# CR2

Organism: Homo sapiens
Source: Harmonizome dataset CM4AI KOLF21J CRISPRi Gene Perturbation Atlas
Set type: gene perturbation
Association: gene-gene perturbation associations by differential expression of gene A following perturbation of gene B
Measurement: gene expression by RNA-seq

complement component (3d/Epstein Barr virus) receptor 2. This gene encodes a membrane protein, which functions as a receptor for Epstein-Barr virus (EBV) binding on B and T lymphocytes. Genetic variations in this gene are associated with susceptibility to systemic lupus erythematosus type 9 (SLEB9). Alternatively spliced transcript variants encoding different isoforms have been found for this gene.[provided by RefSeq, Sep 2009] (NCBI Entrez Gene Database, 1380)

Increased expression (199):
TRHR, SMIM22, PTX3, BSX, GP1BB, KLF1, TACSTD2, OR56A3, LAMP5, UGT2B4, FCMR, ADTRP, BNIPL, GRIN1, SLC36A2, DYDC1, NDST4, HINFP, PARP3, OSGIN1, CRB1, GLUD2, ZNF492, ZEB2, ROBO4,
FGL2, SERPINA11, ADGRE3, SDR9C7, CLEC19A, MTTP, C1GALT1C1L, ATOH7, AVP, MPL, SPACA4, PRR29, DDX53, ACRBP, ACVRL1, GMFG, NOTUM, PDE7B, APOA2, LILRB3, TUBB8, TLX2, C12orf71, ANKRD34A, BRINP3,
RNASE1, CATSPERT, DDC, ROPN1B, SCEL, MYH1, CXCL13, SPI1, MYPN, VEGFD, SEPTIN14, ACP3, GRAMD2A, SPEGNB, LOC124902436, GREP1, GLYATL1B, SEPTIN12, FREY1, VXN, PLPP4, CLEC6A, SDR16C5, SLC22A10, NRN1,
NHP2, NDRG1, SMOC2, OR5H2, SIX2, CCKAR, RAET1G, OR2A1, LIPF, DLK1, LRRC72, OR2D3, VCX3A, C6orf118, CLDN9, PCDHA2, ACOT4, CSRP3, TPRX1, AGR3, TNR, S100A14, CLRN2, DNAJC19, KLF2,
WFDC5, GOLGA6B, SULT2A1, ZNF541, SMKR1, TCF21, MORC1, SLC25A52, SPTBN5, ITGBL1, KCNK3, MR1, GDPD3, TREH, CDH19, IL36R, HTR1B, AGAP2, CDH17, RGS4, ALDH3A1, MYADML2, KLHDC1, WNT10B, PTPN20,
C20orf144, SMR3B, NUPR1, EVPLL, ABCA9, OR2F1, SEC14L3, CHI3L2, FBXO40, ZPBP, SMCO3, CCDC160, PTPN7, LPA, TMPRSS15, TEX38, FRMPD1, ASAH2, PADI1, ADAM20, STOML3, MYOZ2, ZNF648, JAM2, ANKRD30B,
TMEM45B, EPX, CARNS1, LST1, PATE2, SLC30A10, GPBAR1, MT1M, TDRD10, MAPK11, ITLN2, FANCD2, GLRB, JAKMIP1, RND1, TMEM35B, RSL24D1, PECR, AKR7A3, TMEM187, EPCAM, MAP2K1, FOXN4, NLRP2, NUDT2,
HHIPL2, ITIH4, CYSLTR1, PER3, M1AP, MED10, TUBD1, SNX22, RHEBL1, ZNF883, STAU2, SERPINA5, SIRAL1, SERTAD1, GABRQ, MTMR9, RADIL, LAMB2, TVP23C, TUBB4A, C19orf44, ZNF324, HES1, NISCH

Decreased expression (88):
- RBP5 (retinol binding protein 5)
- ISM2 (isthmin 2)
- NCR1 (natural cytotoxicity triggering receptor 1)
- SENP2 (SUMO specific peptidase 2)
- KEL (Kell metallo-endopeptidase (Kell blood group))
- HSH2D (hematopoietic SH2 domain containing)
- DYNLT5 (dynein light chain Tctex-type family member 5)
- UPK2 (uroplakin 2)
- AGA-DT (AGA divergent transcript)
- EBF3 (EBF transcription factor 3)
- CAPN11 (calpain 11)
- ZBED6 (zinc finger BED-type containing 6)
- TGM2 (transglutaminase 2)
- IL31RA (interleukin 31 receptor A)
- VPS41 (VPS41 subunit of HOPS complex)
- VPS4B (vacuolar protein sorting 4 homolog B)
- ECT2L (epithelial cell transforming 2 like)
- PTK6 (protein tyrosine kinase 6)
- EGFLAM (EGF like, fibronectin type III and laminin G domains)
- JAG2 (jagged canonical Notch ligand 2)
- CR2 (complement C3d receptor 2)
- LYNX1 (Ly6/neurotoxin 1)
- PGA5 (pepsinogen A5)
- OR2A14 (olfactory receptor family 2 subfamily A member 14)
- UPK1B (uroplakin 1B)
- GPRC6A (G protein-coupled receptor class C group 6 member A)
- CFAP141 (cilia and flagella associated protein 141)
- HMGB4 (high mobility group box 4)
- GPHA2 (glycoprotein hormone subunit alpha 2)
- DNAI3 (dynein axonemal intermediate chain 3)
- ARHGAP42 (Rho GTPase activating protein 42)
- CFAP100 (cilia and flagella associated protein 100)
- CFAP47 (cilia and flagella associated protein 47)
- CADPS2 (calcium dependent secretion activator 2)
- BEST4 (bestrophin 4)
- MS4A5 (membrane spanning 4-domains A5)
- PROZ (protein Z, vitamin K dependent plasma glycoprotein)
- BGN (biglycan)
- PPP1R14C (protein phosphatase 1 regulatory inhibitor subunit 14C)
- ARC (activity regulated cytoskeleton associated protein)
- C4orf33 (chromosome 4 open reading frame 33)
- MXRA8 (matrix remodeling associated 8)
- PNPLA5 (patatin like domain 5, triacylglycerol lipase)
- TUBA1A (tubulin alpha 1a)
- KIAA0319 (KIAA0319)
- CNIH1 (cornichon family member 1)
- DNAI4 (dynein axonemal intermediate chain 4)
- TRPC1 (transient receptor potential cation channel subfamily C member 1)
- FGF1 (fibroblast growth factor 1)
- RNF181 (ring finger protein 181)
- GATAD2A (GATA zinc finger domain containing 2A)
- NEK7 (NIMA related kinase 7)
- SCN4A (sodium voltage-gated channel alpha subunit 4)
- FBLL1 (fibrillarin like rRNA 2'-O-methyltransferase 1)
- CDH12 (cadherin 12)
- LIAS (lipoic acid synthetase)
- NQO2 (N-ribosyldihydronicotinamide:quinone dehydrogenase 2)
- CCNE2 (cyclin E2)
- SLC8A2 (solute carrier family 8 member A2)
- RAB1A (RAB1A, member RAS oncogene family)
- IGF2BP2 (insulin like growth factor 2 mRNA binding protein 2)
- SS18L1 (SS18L1 subunit of BAF chromatin remodeling complex)
- MAP3K9 (mitogen-activated protein kinase kinase kinase 9)
- IST1 (IST1 factor associated with ESCRT-III)
- TCTN3 (tectonic family member 3)
- PSMC4 (proteasome 26S subunit, ATPase 4)
- STK36 (serine/threonine kinase 36)
- SCART1 (scavenger receptor family member expressed on T cells 1)
- C16orf86 (chromosome 16 open reading frame 86)
- TRAIP (TRAF interacting protein)
- COL6A1 (collagen type VI alpha 1 chain)
- ZNF233 (zinc finger protein 233)
- HFE (homeostatic iron regulator)
- SYNPO (synaptopodin)
- EFNA3 (ephrin A3)
- HYKK (hydroxylysine kinase)
- CTU2 (cytosolic thiouridylase subunit 2)
- DPP4 (dipeptidyl peptidase 4)
- TOMM70 (translocase of outer mitochondrial membrane 70)
- PYCR3 (pyrroline-5-carboxylate reductase 3)
- ZNF230 (zinc finger protein 230)
- HJURP (Holliday junction recognition protein)
- ZKSCAN4 (zinc finger with KRAB and SCAN domains 4)
- ZSCAN25 (zinc finger and SCAN domain containing 25)
- RCAN3 (regulator of calcineurin 3)
- SCML1 (Scm polycomb group protein like 1)
- ABL2 (ABL proto-oncogene 2, non-receptor tyrosine kinase)
- RNF103 (ring finger protein 103)
